BF-18-MJ41_0.01uM
Homo sapiens, Harmonizome dataset NIBR DRUG-seq U2OS MoA Box Gene Expression Profiles

Dose=0.01uM, 2-[(6-Methylpyridin-2-Yl)carbamoyl]-5-(Trifluoromethyl)benzoic Acid, sortilin inhibitor (SORT1) targeting SORT1 (Novartis, 72706115)

Link: https://pubchem.ncbi.nlm.nih.gov/compound/72706115
Set type: drug perturbation
Association: gene-drug perturbation associations by differential expression of gene following drug perturbation
Measurement: gene expression by RNA-seq

Increased expression (17):
UBC EIF3K LGALS1 UPP1 PSMA7 CISD3 RPS5 RPL35 RPL18A TIMM10 MRPL41 CENPX RPS14 FES C12orf57 RPL28 RPL15

Decreased expression (1):
VHL
